Organism: Homo sapiens
Source: KEA3, kinase perturbations GEO library
Content: genes that change after a single kinase is perturbed (GEO study)

Genes (193):
AASS, ABHD6, ABLIM3, ACER2, ACOT1, ACOT2, ACSL1, ACSS1, ADH1A, ADH1B, ADH1C, ADTRP, AGAP5, AKR1C6P, ANKS1B, AOPEP, APMAP, ATP1B1, BRD10, BRD8, BST2, C3orf38, CAMSAP3, CCDC51, CCDC74B,
CCND2, CDC37L1, CGGBP1, CHI3L2, CIPC, CNTLN, CNTN3, CPSF4, CPVL, CREBRF, CXCL16, CYP1B1, CYP39A1, CYP3A4, CYP4B1, CYP4F12, CYP4F3, CYSTM1, DCAF11, DENND4C, DEPTOR, DGKE, DMAC1, DNAJC8, DOCK8,
DSEL, ECHDC3, EOGT, EPHB6, ERVMER34-1, ESRP1, ETNK2, FLJ45950, FUCA2, GBE1, GHR, GLS2, GOT1, GPNMB, GPSM2, GREB1, GRK3, GSTA4, GSTM4, GUSBP2, H2BW4P, HAUS6, IGSF9B, IL1R1, IL6R,
INPP5A, IQGAP2, IRX2-DT, JAK2, KANK1, KCNB1, KDM4C, KDR, KIF27, KLHDC8B, KRT15, KYAT1, LIFR, LMCD1, LPIN1, LRRC37A2, LRRK2, LYPLA2, MAFB, MED28, MEIS1, MIOS, MIR3074, MLLT3, MPDZ,
MSL3B, MT1F, MT1X, NFIB, NPL, NR1D1, NUPR1, ODC1, PAK3, PCDHB10, PCDHB12, PCDHB14, PCDHB16, PCDHB2, PCDHB4, PCDHB9, PDCD4, PHYH, PI4KAP1, PIP4P1, PLEKHH1, POGLUT3, POTEH, PPFIBP2, PPL,
PPM1L, PRKCE, PSAT1, PSIP1, PSMB10, RAB11FIP2, RANBP6, RCL1, RGS2, RHOB, RIC1, RNF115, RNU1-28P, RSPO2, RTN1, RYBP, SCARNA10, SCARNA5, SCNN1G, SELENBP1, SELENOP, SEPTIN6, SERPINA3, SESN1, SGF29,
SGK1, SGPP2, SH3PXD2A, SHQ1, SLC16A14, SLC2A14, SLC7A8, SMARCA2, SMIM14, SNORA23, SNORA49, SNORA5A, SNORD104, SNORD13P3, SNORD3D, SPANXA2-OT1, SPDYE8, STOM, SYN3, TACC2, TBC1D3C, TERC, TGFBR3, THNSL2, TMT1A,
TNFAIP8, TNS1, TSC22D3, TTC39B, UBA3, UGT2B7, UHRF2, USP32P2, USP54, VARS2, WDR19, XPC, YBEY, ZDHHC21, ZNF204P, ZNF22, ZNF487, ZNF654

Set: ERBB3 OE HUMAN GSE37009 SAMPLE 2741
